Organism: Homo sapiens
Source: Harmonizome dataset GEO Signatures of Differentially Expressed Genes for Gene Perturbations
Set type: gene perturbation
Association: gene-gene associations by differential expression of gene A following perturbation of gene B
Measurement: gene expression by microarray

Increased expression (229):
CSNK1A1, WRNIP1, PTTG2, BAK1, HECA, JOSD1, ESX1, GTF3C3, SPATA41, OR2A4, COX7C, DQX1, HPR, IFNA14, NPNT, GABRA5, TMEM140, TCL6, ADH1C, CDCA4, SYCE2, SARNP, ARFGEF1, SH3GL1, NT5M,
BMS1P1, OR1J2, LOC100287576, PSME1, LRRFIP2, TAS2R8, BRAP, STARD7, PPP6R1, NME5, CPLX1, SEC13, RGS17, ANKRD1, ZSCAN1, ATP6V1E1, MAN1A1, PDZK1, CYP2D6, CD63, PPP5C, SECISBP2, UPF2, DDX3X, HPGD,
PRR15, CYP2S1, FNBP1L, MDH1B, TOP2B, MGST2, ZNF22, GRTP1, PTPRJ, KRTAP4-5, PTPRZ1, HTRA1, SLC6A1, RGN, CLHC1, ZCCHC12, YTHDF3-DT, EEF1A2, TMEM255B, MBD1, ZNF595, NEU2, CCZ1, S1PR1, TENT5C,
LOC100507250, MACROH2A2, DNAJC17, PCDH10, SOX2-OT, HTR1B, DNAJA1, OR2B2, DHX58, MDS2, GGH, MRPL38, AK5, LINC00113, SESTD1, FDCSP, GCN1, TCHH, LOC255654, HBBP1, TBX4, PPIE, COMMD5, TEX2, FKTN,
ODF2, SLC36A4, MRPL20, NOC3L, PPP4R3A, BMPR1B, VAPB, BPIFB1, LINC01010, LOC654342, NR2F1, MTARC2, GPR19, ZBTB10, SLC16A7, TRPC5OS, GLT8D2, NRBP2, ODAD4, KCNQ3, CPXM2, MAL, CPVL, PEX19, MALAT1,
ITGB5, TAB1, HSPA12A, FGF16, HOTAIR, ELMOD1, CHODL, NEIL3, IFI44L, CDC6, RASGEF1A, LINC00525, LINC01242, SEC14L5, CPE, SPINK5, LRRC31, LRRC34, BTF3P11, SLC10A4, VTCN1, GTF3C6, LNX2, BFSP1, NFATC2IP,
DLGAP2, EXD2, MORC1, PHACTR3, APCDD1, NAP1L3, GRIP1, FZD3, SLC30A10, DEFB1, LOC100129406, GPX3, SYT8, PELI2, CYRIA, LOC90834, ZNF7, MPDU1, TAL1, RUFY2, PAM, LINC00587, MRPS2, LOC102724814, TMEM61,
CAPN10, SLC39A1, ALLC, MGMT, HNMT, LINC01102, DSC1, UNG, LYPD1, HMGB3P1, HOXA5, TIE1, LOC280665, VDAC1, TLN1, DMRT1, SMARCD1, AP2M1, LOC284865, NEUROG1, CELP, MADD, PSPC1, RBM14, ZFY-AS1,
ALKBH2, RPL39L, GRHPR, KCTD10, GLYATL2, HAVCR1, PRKAR2B, PAFAH1B2, SNRPA, PPP1R35, FAM106A, INHBB, ZNF253, OGT, SEPTIN7-DT, TMEM185B, MEA1, SOX2, G3BP1, MYBPC1, LOH12CR2, PSPH, C3orf36, SELENOP, CEL,
PEPD, GAPVD1, CASQ1, CHRDL1

Decreased expression (257):
PRO1804, LILRP2, TP53I13, TDRP, MRPS24, MAP3K15, LCTL, CST9L, CCR7, PLAGL1, RBM5, RNF7, LOC400768, LOC101928731, DNAJB11, LIF, IPO13, CLN8, GTF3C2-AS1, MAGEA11, SH3RF2, SPRYD3, LDHD, SPANXB1, SLC2A6,
H1-4, CDC42EP5, PDLIM7, LINC01094, MALRD1, LINC01088, DYNLRB2, SHISA3, BAGE, ZNF556, HMGN5, MUC3A, EIF1AY, DHRS7, SCN10A, ZNF596, PDPN, EPS15, P2RY14, ETNPPL, COBLL1, CDK10, WNT10B, CDH12, KRT14,
NECAP1, LINC01241, SLC10A3, EDF1, NEUROD4, RACGAP1P1, AOC2, UBE3D, PRSS2, ETV4, KRT81, CPO, MAMDC4, PPEF1, LINC00463, PURPL, MSX2, SLC31A2, HLA-DPB1, LOC643659, MAMLD1, SEPTIN7P2, KCNAB2, LOC101928417, HMBS,
HAS2, RPS25, EIF4B, FSCB, NUP155, ALG12, SLC35B4, GINS2, H2AC15, HLA-DRB1, B4GALT5, NDUFB5, SERPINB2, SGCE, NCAPH2, MIF, CHSY3, STIL, ATG13, FAM216B, LCP1, MGAT4EP, SELENOT, LOC101928978, NLRP7,
CPNE5, IFFO2, EXOSC8, PLCB2, ITFG1, TMEM63C, VCL, CHMP1B, FAM53B, PUS3, STAM, LINC01214, LINC01087, UXS1, NECTIN3, FST, PRKX, CDRT15L2, CACNA1G, GARIN5A, CHAMP1, SEMA3E, XAB2, MYEOV, HMGA1,
ORC1, PFDN5, GAST, TRBV25-1, LINC00960, TPCN1, LOC728819, TAAR8, UGT8, EVA1C, GKN1, NEURL2, ELOVL4, TRIM58, DDX19B, CORO7, IFT80, CRYGA, UGT2B17, IFITM2, ZNF600, RPP30, LINC00544, RLN2, MIR155HG,
GUCA2B, CCDC141, PUSL1, DPY19L1P1, PCGF6, MBNL1, ASB17, GJB2, CDC42EP4, ACYP1, ELAPOR2, SPO11, PTPRG, COL24A1, HSPBAP1, ZNF805, SEMA4D, CILP2, MYF5, SHOX, SLC33A1, PLEK, CCDC24, LOC101929181, YES1,
TMEM150B, ERVH48-1, HLA-DPA1, HIBADH, LOC101928590, DHX30, MNT, KMT5A, LOC101928893, STRAP, SCGB1D1, CA12, TRBV7-3, POMGNT2, NR2E1, FAM81B, MGC12488, RAD54B, RBM11, WNT9B, LRRC42, LOC286009, FTH1, IL4, LOC728868,
LUM, IL19, CDC42, TPSAB1, PHYHD1, OR5I1, PRSS55, SENP8, ATXN3L, KCND2, LOC100130476, XK, DPY19L2P3, SATB1, SNORD114-3, CYP4F22, ZNF700, SPRYD4, LINC00619, ZNF213-AS1, ZNF496, STYX, FAM13B, HHCM, LOC100130452,
LINC00488, SAFB2, UBTF, MAN1C1, OSBPL7, LOC101928460, LOC100507054, GJB6, BBS12, NDST3, B3GALT5, TMEM229B, MIR100HG, RPL7AP9, FBL, LOC151121, LOC153577, GNAS-AS1, SPANXC, IPMK, LOC101927539, LINC00485, UQCRB, FLJ37201, CYP4F30P,
RPRD1A, NLRP4, NORAD, LOC101928386, ECD, FAR2, FAM20C

Gene set: PTEN_KD_GDS2958_99_human_A431 - EPIDERMOID carcinoma cell line
Study: GDS2958
Link: http://www.ncbi.nlm.nih.gov/geo/query/acc.cgi?acc=GDS2958
